CRCGN014_HEPG2_3H:K16
Homo sapiens, Harmonizome dataset Carcinogenome Chemical Perturbation Carcinogenicity Signatures

retrorsine 19.35 um perturbation at 3 h in HEPG2 (Carcinogenome)

Set type: small molecule perturbation
Association: gene-small molecule perturbation associations by differential expression of gene following small molecule perturbation
Measurement: gene expression by L1000 assay

Increased expression (43):
- P4HTM (prolyl 4-hydroxylase, transmembrane)
- GATA3 (GATA binding protein 3)
- JADE2 (jade family PHD finger 2)
- C2CD2 (C2 calcium dependent domain containing 2)
- CSK (C-terminal Src kinase)
- IKZF1 (IKAROS family zinc finger 1)
- DRAP1 (DR1 associated protein 1)
- E2F2 (E2F transcription factor 2)
- KIT (KIT proto-oncogene, receptor tyrosine kinase)
- CRTAP (cartilage associated protein)
- RSF1 (remodeling and spacing factor 1)
- KLHL21 (kelch like family member 21)
- BAX (BCL2 associated X, apoptosis regulator)
- PPARG (peroxisome proliferator activated receptor gamma)
- ABHD6 (abhydrolase domain containing 6, acylglycerol lipase)
- NR3C1 (nuclear receptor subfamily 3 group C member 1)
- ABCC5 (ATP binding cassette subfamily C member 5)
- EMSY (EMSY transcriptional repressor, BRCA2 interacting)
- ADRB2 (adrenoceptor beta 2)
- ST3GAL5 (ST3 beta-galactoside alpha-2,3-sialyltransferase 5)
- BACE2 (beta-secretase 2)
- ALOX15 (arachidonate 15-lipoxygenase)
- DIPK1A (divergent protein kinase domain 1A)
- LOC122526780 (uncharacterized LOC122526780)
- STIMATE (STIM activating enhancer)
- STAP2 (signal transducing adaptor family member 2)
- SMARCD2 (SWI/SNF related BAF chromatin remodeling complex subunit D2)
- MLLT11 (MLLT11 transcription factor 7 cofactor)
- PEX11A (peroxisomal biogenesis factor 11 alpha)
- IL12A (interleukin 12A)
- TFF1 (trefoil factor 1)
- ANO1 (anoctamin 1)
- RPL39L (ribosomal protein L39 like)
- EGF (epidermal growth factor)
- STEAP1 (STEAP family member 1)
- GNAI2 (G protein subunit alpha i2)
- RASSF1 (Ras association domain family member 1)
- GAN (gigaxonin)
- PGAM4 (phosphoglycerate mutase family member 4)
- SERPINE1 (serpin family E member 1)
- LOXL1 (lysyl oxidase like 1)
- HOXA10 (homeobox A10)
- SNAP25 (synaptosome associated protein 25)

Decreased expression (29):
CCNB2, OXA1L, CNDP2, DNAJA3, PKIG, SLC7A5, LDHD, LSM5, PPP2R5E, TARBP1, ST6GALNAC2, ARID5B, IARS2, CDC20, SUPV3L1, PCNA, WDR91, NRIP1, TXNDC9, YTHDF1, LMO3, RAI14, NHEJ1, ZNF586, NGRN,
TCFL5, ETHE1, HTRA1, TDP2
